Gene set: Rna-Sequencing Healthy Skeletal Myocytes GSE63887 1
Species: Homo sapiens
Database: Enrichr library RNAseq Automatic GEO Signatures Human
Study: GSE63887
Set type: genes differentially expressed between conditions of a GEO RNA-seq study

Up-regulated or higher (250):
ZBTB44, RP11-9J18.1, POLE, CCNE2, AP003068.18, RREB1, RECQL4, BRCA2, RGSL1, C3orf49, TLCD3B, IGHVII-30-43, CENPF, IQSEC1, ALDH3A1, SUSD5, TM4SF18, SETD1B, RUNX2, SRY, SCML4, AHRR, ESCO2, CFAP74, NUP210,
PLCD1, SLC6A8, NEURL1B, EIF3C, RP11-576C2.1, PTGR3, BLM, LPAR3, ZNF641, NUSAP1, VIPR2, RUMY4, HELLS, ABCA3, DENND2C, SHMT1, JADE2, VWCE, ATAD5, RRM2, FCGBP, NATD1, ITPKB, SMIM22, AGAP13P,
MKI67, SLC43A2, GASK1A, IPMK, FAM241B, LST1, ESPL1, RP11-792A8.3, PCDH12, KIAA0513, RP11-219A15.1, TRIM9, RPS4Y1, USP54, POU2F3, FAXDC2, RETREG3, FBXW12, PTPN3, FLT4, ZFY, RP11-177B4.1, TJP2, MUC1, KLF17,
PKMP3, KIF18B, FAM78B, SLC16A12, UTY, WDR31, SIM1, ADA2, EEF2K, SLC27A1, XRCC3, RP11-1021N1.1, CEP68, GYG2P1, AC008072.1, NLGN4X, CDCA3, WDR17, CNNM4, CDK1, FOXD2, MYB, MTHFR, KRT18P5, FSTL4,
SIM2, DRC8, TMEM64, ATP2A1, THNSL1, IMPG1, HPSE, DNMT3B, XGY1, TEF, DAND5, BCL9L, KNTC1, IL2RA, SLC2A12, SLC37A1, ACP7, APLN, PNPO, YPEL1, KIF15, NLRP12, GRIA1, CCDC152, DAGLA,
H1-9P, PRAMEF19, LIN54, TCF19, RAD54L, TXLNGY, USP32P1, NHSL3, RP13-210D15.8, TRPM6, ZNF788P, PRKY, HYDIN, KCNAB3, TLR5, TMPRSS11BNL, LGSN, NECTIN1, TMC7, PCDHGA10, KDM5D, TNFSF14, CNNM3, RAB11FIP3, EYA3,
FANCI, LMNB1, BRIP1, CAMKK1, F8A3, AC000078.5, CRY2, MPV17L, FOXK1, HJURP, LTK, SLC9A3, RBL1, FANCA, KNL1, ASPM, RCAN3, ALDH3B1, TACC3, B4GALNT2, SRRM4, TNFRSF19, FGFR2, INSL6, WNT7B,
TMSB4Y, RPS6KA1, TOP2A, CCNF, RXRA, EEF1DP4, C14orf132, ESPNL, CIT, GTF2IP1, AP000687.1, RBP7, HELB, PIANP, FBLL1, SHISAL1, ARHGAP11A, EIF1AY, LRRC37A4P, MAST1, PLP1, EFHB, RFTN1P1, AC087163.2, ZNF142,
DIRAS1, F11R, TNFRSF13B, PAG1, NCMAP, SLC28A1, NUTM2A, C2orf15, CHRNA5, GAL3ST3, AC073621.2, CCDC144A, CHAF1A, L1CAM, RGMA, SEMA4B, KIF11, NFIX, USP9Y, AF186192.5, WDR62, TBC1D3P5, ATP9A, HSFY2, KIAA1671,
CKAP2L, SMC4, CENPE, EXO1, ANGEL1, HSD3B7, BARD1, ALDH3A2, KIF20B, CH17-164J11.1, LRP5, HDAC5, SAMD1, MEOX1, URGCP-MRPS24, ATP8B3, ABHD14A-ACY1, TM4SF19, DDX3Y, NLGN4Y, C17orf100, PCLAF, ZNF431, HSPE1P10, CDRT4

Down-regulated or lower (250):
AC008694.2, RP11-490G8.1, RPS27, MYL12A, RP11-112J1.1, COX5B, EPS8L1, KLF2, C11orf96, RAMACL, RP11-641D5.1, NDUFB1, SF3B6, TXLNG, SEC61G, RPSAP12, NDUFA1, RP11-345J4.5, CLU, ANGPTL4, EIF1AXP1, RPS3AP47, RPL36AL, TGIF2-RAB5IF, PPP1R14A,
SYTL5, ADIRF, RPL12P38, RPL15P3, SRL, FTH1P20, AC144530.1, CTC-451P13.1, PIN4, PLGRKT, RP11-587D21.1, ANXA3, GDF6, SSBP1, COL7A1, EEF1A1P9, NACA3P, AK4P1, HES1, NDUFA12, TMA7, NEDD8, PTS, NPM1P27, CFHR1,
EIF2S2P4, RPS3AP34, TMEM178A, AC007192.4, RP11-290H9.2, NDUFB4, RP11-472I20.5, NDUFS4, TMSB4XP4, ARMCX5, OST4, RP11-61N20.3, RPL12P16, GADD45A, EEF1A1P11, CCN2, BEX3, NDUFAF8, AP000936.1, EVA1A, EEF1A1P4, RPL37, RPL6P27, SNRPF, RPS23,
EPHA3, AC007318.5, SMIM30, DYNLT5, CPE, AC005251.3, TSLIG1, KDM5C, CCL2, RPL3P4, RPS29, PLAC1, HSPB1P1, SLC39A4, XG, OR7E19P, UQCRB, EEF1A1P12, RP13-585F24.1, YBX1P1, NDUFAF4, CTD-3214H19.4, TMSB10, TMSB4XP6, DCUN1D5,
AC004967.7, BDNF, STAT4, DMRT3, FNDC1, MSNP1, RP11-543P15.1, SLC44A3, RPS7P1, RPL7P32, ESM1, FTH1P11, SCHIP1, MDK, ATP5F1E, CTD-2192J16.17, KRTAP2-3, IRF1, RPL23AP49, COX7A2, RPS2P5, RPL39, PDHB, DYNLT3, FTH1P8,
SRP19, POLRMTP1, SLIRP, FZD8, DPM1, COMMD6, SMAD7, HNMT, RP11-572P18.1, IFTAP, RAPGEF5, AC005943.2, RP11-490H24.5, MRPS21, RP11-592N21.1, F8A1, IL6, ARHGDIB, ATP5MK, PCDHB7, ARL4A, RPS10-NUDT3, SORD2P, SULT1A1, PRR15,
SLC1A1, ADGRF5, HTR1F, GNG11, RPS2P55, RPL38, RPL4P3, KCTD12, TCEAL9, EEF1B2P6, COXFA4L2, TVP23C-CDRT4, SPP1, NLRP1, RPS3AP6, NGF, MTRNR2L11, KRT10, CYCS, RBIS, UQCRQ, ATP5MJ, ATP5ME, PTRH2, TEK,
ZNG1E, CDO1, PCDH10, EEF1A1P5, TOMM7, MTX2, SRA1, SNRPG, RPL7P23, FAM177A1, RPL36A, SHLD2P1, RPL17-C18orf32, RP13-1032I1.10, POLR2K, PAPPA2, RPS3AP26, FMC1-LUC7L2, POU3F2, TMEM258, RP11-234B24.6, PUDP, COX7A1, EEF1A1P13, DDX3X,
KDM6A, PPP1R14BP3, COPS9, TRMT61B, RPS28P7, C5orf63, PLS3, COX16, SBDSP1, DEFB103A, CHN1, SGCE, COX7C, RPL41, GCNT3, RDH10, KGD4, PET100, AC008268.2, RP11-761B3.1, PPIAL4C, DNAJC25-GNG10, C1QTNF5, YBX1P2, AC009245.3,
MRPL47, INHBA, FABP5P7, DACH2, RP11-989E6.13, EIF1AX, DEFB103B, GYG2, TNFRSF12A, NEDD9, MTHFS, DECR1, FAM90A11, LSM3, CD36, TMEM72, NDUFB3, IGLC2, EVA1B, USP32P2, EIF4A1P10, HEPH, IFI27L2, MAFF, TPRKB
